# BRD-A14798026_-666_PHH_24.0_h_10.0_um

Organism: Homo sapiens
Source: Harmonizome dataset LINCS L1000 CMAP Signatures of Differentially Expressed Genes for Small Molecules
Set type: small molecule perturbation
Association: gene-small molecule associations by differential expression of gene following small molecule perturbation
Measurement: gene expression by L1000 assay

Increased expression (32):
1060P11.3 ARMCX2 BTG2 CCND2 CPOX DLX2 DUSP2 GALNT3 GALNT7 HMGB2 IGF2BP3 ITGA6 ITM2A MDFIC MYB NR4A2 OAT PCP4 PDE4B SERINC5 SFRP4 SH3BGRL SLC2A10 SLC75A1 SOCS2
SST SYNJ2 TIMM22 TNFSF4 TOX3 TSPAN8 UBE2J1

Decreased expression (50):
- ACSL1 (acyl-CoA synthetase long chain family member 1)
- FLRT3 (fibronectin leucine rich transmembrane protein 3)
- HOXA5 (homeobox A5)
- NT5DC2 (5'-nucleotidase domain containing 2)
- SLC1A1 (solute carrier family 1 member 1)
- PI3 (peptidase inhibitor 3)
- BEX1 (brain expressed X-linked 1)
- CFI (complement factor I)
- VCAN (versican)
- PGM1 (phosphoglucomutase 1)
- SLC16A3 (solute carrier family 16 member 3)
- SERPINB6 (serpin family B member 6)
- CD59 (CD59 molecule (CD59 blood group))
- TUBB2A (tubulin beta 2A class IIa)
- CTSH (cathepsin H)
- AOX1 (aldehyde oxidase 1)
- RPS4Y1 (ribosomal protein S4 Y-linked 1)
- RAB13 (RAB13, member RAS oncogene family)
- DUSP1 (dual specificity phosphatase 1)
- CSTA (cystatin A)
- APOC1 (apolipoprotein C1)
- VKORC1 (vitamin K epoxide reductase complex subunit 1)
- MRPS16 (mitochondrial ribosomal protein S16)
- SERPING1 (serpin family G member 1)
- TSPAN4 (tetraspanin 4)
- GPX4 (glutathione peroxidase 4)
- TAGLN2 (transgelin 2)
- NFIB (nuclear factor I B)
- CTSC (cathepsin C)
- DUSP3 (dual specificity phosphatase 3)
- ABCC3 (ATP binding cassette subfamily C member 3)
- FADS1 (fatty acid desaturase 1)
- HSPB1 (heat shock protein family B (small) member 1)
- COA3 (cytochrome c oxidase assembly factor 3)
- PDLIM2 (PDZ and LIM domain 2)
- KRT14 (keratin 14)
- AGTR1 (angiotensin II receptor type 1)
- SLPI (secretory leukocyte peptidase inhibitor)
- ID1 (inhibitor of DNA binding 1)
- MYO1B (myosin IB)
- CCN1 (cellular communication network factor 1)
- VAT1 (vesicle amine transport 1)
- CLTA (clathrin light chain A)
- TUBB2B (tubulin beta 2B class IIb)
- SYNE2 (spectrin repeat containing nuclear envelope protein 2)
- MAP1B (microtubule associated protein 1B)
- AHNAK2 (AHNAK nucleoprotein 2)
- NRIP1 (nuclear receptor interacting protein 1)
- CYB5A (cytochrome b5 type A)
- AKR1B10 (aldo-keto reductase family 1 member B10)
